Organism: Homo sapiens
Source: Enrichr library LINCS L1000 Chem Pert
Set type: genes differentially expressed after treatment with a drug or compound
Resource: https://clue.io/

Up-regulated or higher (52):
- SLC2A5 (solute carrier family 2 member 5)
- LITAF (lipopolysaccharide induced TNF factor)
- IGFBP5 (insulin like growth factor binding protein 5)
- RGS1 (regulator of G protein signaling 1)
- FBN1 (fibrillin 1)
- PDGFRA (platelet derived growth factor receptor alpha)
- RARRES2 (retinoic acid receptor responder 2)
- RBPMS (RNA binding protein, mRNA processing factor)
- FGFR3 (fibroblast growth factor receptor 3)
- PHACTR2 (phosphatase and actin regulator 2)
- PTGES (prostaglandin E synthase)
- TFPI (tissue factor pathway inhibitor)
- PLAAT4 (phospholipase A and acyltransferase 4)
- SPOCK1 (SPARC (osteonectin), cwcv and kazal like domains proteoglycan 1)
- CAP2 (cyclase associated actin cytoskeleton regulatory protein 2)
- NHERF1 (NHERF family PDZ scaffold protein 1)
- CRYAB (crystallin alpha B)
- EGFR (epidermal growth factor receptor)
- HBP1 (HMG-box transcription factor 1)
- SYNE2 (spectrin repeat containing nuclear envelope protein 2)
- CDK14 (cyclin dependent kinase 14)
- AOC1 (amine oxidase copper containing 1)
- NPIPB3 (nuclear pore complex interacting protein family member B3)
- LAIR1 (leukocyte associated immunoglobulin like receptor 1)
- TRBC1 (T cell receptor beta constant 1)
- PAPSS2 (3'-phosphoadenosine 5'-phosphosulfate synthase 2)
- TSC22D3 (TSC22 domain family member 3)
- NR3C1 (nuclear receptor subfamily 3 group C member 1)
- ADD3 (adducin 3)
- CCNG2 (cyclin G2)
- DEPP1 (DEPP autophagy regulator 1)
- H1-2 (H1.2 linker histone, cluster member)
- GPX3 (glutathione peroxidase 3)
- CD38 (CD38 molecule)
- CBLB (Cbl proto-oncogene B)
- CDKN1B (cyclin dependent kinase inhibitor 1B)
- ID3 (inhibitor of DNA binding 3)
- LXN (latexin)
- TMT1A (thiol methyltransferase 1A)
- DUSP1 (dual specificity phosphatase 1)
- GBP2 (guanylate binding protein 2)
- AHNAK (AHNAK nucleoprotein)
- VCAM1 (vascular cell adhesion molecule 1)
- BLNK (B cell linker)
- FCGR1BP (Fc gamma receptor Ib, pseudogene)
- TXNIP (thioredoxin interacting protein)
- TNFSF10 (TNF superfamily member 10)
- MME (membrane metalloendopeptidase)
- IGF1R (insulin like growth factor 1 receptor)
- COQ8A (coenzyme Q8A)
- GULP1 (GULP PTB domain containing engulfment adaptor 1)
- HMOX1 (heme oxygenase 1)

Down-regulated or lower (63):
SFN, VSNL1, RPP25, GPX2, SLPI, MRPS30, PRAME, KRT6B, NTS, CCND1, FOSL1, SPRR1A, MXRA7, PCDH9, MT1X, HSPA1A, CDC25A, EPHA3, TIMM9, MMP9, HMGCS1, MT1G, HBEGF, MAT2A, MT1F,
EGR3, EREG, CEACAM5, S100A12, CXCL8, CRABP1, EGR2, JMJD6, KRT23, LRRN3, SERPINB2, PHLDA1, BEX3, BCHE, PIP, TGFBI, HK2, KLK5, BEX4, SLCO4A1, NTRK2, H4C3, HPGD, FABP5, IL1RN,
DNAJB1, CHORDC1, COCH, TM4SF1, CEACAM6, SPRR2B, ASS1, TNC, STEAP1, MT1HL1, MT1E, PHLDA2, SLC6A15

Set: LJP006 MCF10A 3H-PI-103-0.37
